Organism: Homo sapiens
Source: Harmonizome dataset Tahoe Therapeutics Tahoe 100M Perturbation Atlas
Set type: drug perturbation
Association: gene-drug perturbation associations by differential expression of gene following drug perturbation
Measurement: gene expression by RNA-seq

Increased expression (100):
HSP90AB1, HSP90B1, PTMA, NPM1, CALR, RPS2, HSP90AA1, RPS12, NAP1L1, TPM3, TMEM41B, SCD, CANX, MMP12, SET, AKAP12, EEF1A1, TUBA1B, PDIA6, SERPINB2, CTNNA1, HDGF, MKI67, SEMA3C, XPOT,
ENO1, TPM4, DNAJC5, KTN1, VIM, HNRNPA1, ARID1B, JMJD1C, HSPA9, ERRFI1, XPO1, SPATS2, MACF1, PDGFC, CALM2, RTN4, DSPP, NIBAN1, PCBP2, HSPA8, ITGB1, RPS8, ANK2, BNIP3L, KIF5B,
FNIP1, CLTC, NFE2L1, TPT1, PDIA3, BCHE, NRXN3, TOP2A, EEF2, MED13L, KPNB1, CENPF, IFIH1, HNRNPA3, HSPD1, MCL1, ANKS1B, SFTPA2, RPS7, SRRM2, NEGR1, TAF15, MYL6, HSPA4, RPL26,
SSR1, NR2F1, RPS3, DENND5B, VMP1, ANKRD36, PA2G4, SESN2, USP14, RPS18, SMC1A, MYADM, MAP1LC3B, TXNRD1, EPRS1, EZR, EIF4B, HNRNPU, MYH9, SAMD4A, ATP9A, MAP4, TPI1, PNN, RSL1D1

Decreased expression (100):
- TMSB10 (thymosin beta 10)
- AREG (amphiregulin)
- PCDH7 (protocadherin 7)
- GAPDH (glyceraldehyde-3-phosphate dehydrogenase)
- SEMA3A (semaphorin 3A)
- SLC2A3 (solute carrier family 2 member 3)
- NLGN1 (neuroligin 1)
- HNRNPA2B1 (heterogeneous nuclear ribonucleoprotein A2/B1)
- CELF2 (CUGBP Elav-like family member 2)
- PDE4D (phosphodiesterase 4D)
- FTL (ferritin light chain)
- ROBO2 (roundabout guidance receptor 2)
- POLR2A (RNA polymerase II subunit A)
- BIRC3 (baculoviral IAP repeat containing 3)
- PPP6R3 (protein phosphatase 6 regulatory subunit 3)
- BIRC6 (baculoviral IAP repeat containing 6)
- TEAD1 (TEA domain transcription factor 1)
- ZNF804A (zinc finger protein 804A)
- DDX5 (DEAD-box helicase 5)
- INTS6 (integrator complex subunit 6)
- NFAT5 (nuclear factor of activated T cells 5)
- DCBLD2 (discoidin, CUB and LCCL domain containing 2)
- RPL23 (ribosomal protein L23)
- ADGRG6 (adhesion G protein-coupled receptor G6)
- CCN2 (cellular communication network factor 2)
- TAS2R14 (taste 2 receptor member 14)
- EDN1 (endothelin 1)
- SYT1 (synaptotagmin 1)
- RPS19 (ribosomal protein S19)
- POU2F1 (POU class 2 homeobox 1)
- SPRED2 (sprouty related EVH1 domain containing 2)
- LOC112694756 (uncharaterized LOC112694756)
- YAP1 (Yes1 associated transcriptional regulator)
- RPL36 (ribosomal protein L36)
- RERE (arginine-glutamic acid dipeptide repeats)
- EIF4A2 (eukaryotic translation initiation factor 4A2)
- PRIM2 (DNA primase subunit 2)
- RPL28 (ribosomal protein L28)
- RPL27A (ribosomal protein L27a)
- TAF1D (TATA-box binding protein associated factor, RNA polymerase I subunit D)
- NF1 (neurofibromin 1)
- RAPGEF6 (Rap guanine nucleotide exchange factor 6)
- USP34 (ubiquitin specific peptidase 34)
- CCDC88A (coiled-coil and HOOK domain protein 88A)
- RPL19 (ribosomal protein L19)
- SMC4 (structural maintenance of chromosomes 4)
- GPHN (gephyrin)
- MARCHF6 (membrane associated ring-CH-type finger 6)
- ELP4 (elongator acetyltransferase complex subunit 4)
- AP3B1 (adaptor related protein complex 3 subunit beta 1)
- NABP1 (nucleic acid binding protein 1)
- SLC7A11 (solute carrier family 7 member 11)
- CNRIP1 (cannabinoid receptor interacting protein 1)
- RAB7A (RAB7A, member RAS oncogene family)
- ADIPOR2 (adiponectin receptor 2)
- LRRTM4 (leucine rich repeat transmembrane neuronal 4)
- RPLP1 (ribosomal protein lateral stalk subunit P1)
- FBXO11 (F-box protein 11)
- CUBN (cubilin)
- GSK3B (glycogen synthase kinase 3 beta)
- ZBTB20 (zinc finger and BTB domain containing 20)
- CARD16 (caspase recruitment domain family member 16)
- PPP1R10 (protein phosphatase 1 regulatory subunit 10)
- CCND1 (cyclin D1)
- FUS (FUS DNA/RNA binding protein)
- ZSWIM6 (zinc finger SWIM-type containing 6)
- PCNP (PEST proteolytic signal containing nuclear protein)
- RPLP0 (ribosomal protein lateral stalk subunit P0)
- ZNF638 (zinc finger protein 638)
- SMCHD1 (structural maintenance of chromosomes flexible hinge domain containing 1)
- LRPPRC (leucine rich pentatricopeptide repeat containing)
- NUP98 (nucleoporin 98 and 96 precursor)
- MON2 (MON2 regulator of endosome-to-Golgi trafficking)
- PFN1 (profilin 1)
- ABI2 (abl interactor 2)
- CNOT1 (CCR4-NOT transcription complex subunit 1)
- RPS20 (ribosomal protein S20)
- EDARADD (EDAR associated via death domain)
- HERC4 (HECT and RLD domain containing E3 ubiquitin protein ligase 4)
- SPDYA (speedy/RINGO cell cycle regulator family member A)
- TRA2B (transformer 2 beta homolog)
- RPS4X (ribosomal protein S4 X-linked)
- ANKHD1 (ankyrin repeat and KH domain containing 1)
- BPTF (bromodomain PHD finger transcription factor)
- ATP11A (ATPase phospholipid transporting 11A)
- DKK1 (dickkopf Wnt signaling pathway inhibitor 1)
- TMEM131 (transmembrane protein 131)
- RPS24 (ribosomal protein S24)
- ERBIN (erbb2 interacting protein)
- CXADR (CXADR cell adhesion molecule)
- EIF4G3 (eukaryotic translation initiation factor 4 gamma 3)
- EGR1 (early growth response 1)
- TNFRSF10D (TNF receptor superfamily member 10d)
- POLA1 (DNA polymerase alpha 1, catalytic subunit)
- MTAP (methylthioadenosine phosphorylase)
- HNRNPH1 (heterogeneous nuclear ribonucleoprotein H1)
- RPS5 (ribosomal protein S5)
- ECT2 (epithelial cell transforming 2)
- TSC22D2 (TSC22 domain family member 2)
- WDR26 (WD repeat domain 26)

Set: Afatinib_A-427
Afatinib perturbation in A-427 cell line (Tahoe Therapeutics)
